DDX10
Homo sapiens, CM4AI KOLF21J CRISPRi Gene Perturbation Atlas, Harmonizome

Up-regulated genes (551):
DHRS13, ZNF653, SMIM29, SEMA7A, PSMD12, TTC12, ARRDC4, AP3M1, PROCR, ARHGAP30, SNCA, ZNF609, TRIM36, SMOX, PTER, SLC16A7, SLC61A1, EPB41L4A, SLC12A1, PARP12, AMPD2, MERTK, ZNF785, SLC23A1, PHYHIPL,
DHRS4, MROH9, PROKR1, ADGRD1, ZNF235, SLC6A9, PRX, PPP2R3B, TRIM46, TOPORS, ADPRHL1, MCAM, KHK, IFT140, ZNF669, PAQR3, TTPA, CD200R1L, CD7, ELK3, SRPK2, GHDC, FOXL2NB, NAA80, NDOR1,
ADCY6, EYA4, SBF2, DCHS1, RNF25, LAP3, TOB1, SP8, ZNF268, IGSF10, TSPAN31, C5orf47, POP7, GNA15, ISLR2, LDLRAP1, RHOBTB2, ZNF514, RBM43, SLC1A4, CES2, MLXIPL, WDR83, SAFB, ZBED8L,
KCNAB1, HCFC2, CA10, ZSWIM3, COL26A1, ST6GALNAC4, DIAPH1, RBM11, ZNHIT2, PI4KB, UACA, GAMT, MMAA, NOL4L, HACL2, CHDH, DENND3, ARLN, ATP10D, CCDC73, ADCK2, ARSD, GPC1, DNAH6, HHLA1,
NPFFR2, PCYT2, AMIGO2, C14orf39, ZNF605, ELL, ARFGEF1, FRK, NUDT6, TMEM191C, CMTM7, NRM, RHOXF1, C2orf81, ATN1, KLC1, KCNMB2, FBXO24, APOOL, IFT74, PRSS23, PSD, KCNH5, SGF29, CHPF2,
KCNIP3, MMP15, MACF1, ZP3, PNP, CFD, BSPRY, BMP4, NAIF1, DECR1, PACSIN3, GNG7, GPR155, NEMP1, HDAC10, ATP5MK, MISO1, BOLA2B, ZBTB41, KCNN1, ZCCHC8, APOH, REXO4, GOLGA8B, PHC2,
GBF1, KCND2, USP14, CCDC78, SKI, ADAM12, DFFB, ALG14, UBE2M, ZNF223, BOC, FRMPD3, NT5M, NOSTRIN, POGLUT3, CUL4A, GPR135, LYSMD1, SPON1, BRD4, ZNF506, RNF166, GAS2, H4C16, DDHD2,
MYO15A, UCMA, PIK3C2B, RBM45, VPS18, IL17RA, ZNF391, EID3, RIN2, ZNF846, NME6, ZNF44, MIB1, NPEPPS, TMPRSS11F, R3HCC1, PPP3CA, ARAP2, MROH5, MAPRE3, IL13RA1, YPEL2, CENPE, PLLP, EDN3,
GSDMB, PAF1, RLN1, ENPEP, TNFAIP6, PANX2, ZNF263, CCT8, RTN2, ZC3H12C, CYB561A3, NKRF, ZNF77, PDE8A, OPRD1, ASB16, MIGA2, TSPOAP1, SPIDR, MAST3, INPP5F, GABRG3, TMED7, CSMD3, MBNL3,
SKP1, DHODH, NPIPB13, TULP1, MYL5, VPS26B, CALCOCO2, MED26, ZBTB14, PPP1R13L, TTBK1, CASP9, SCML1, ZNF57, VASH1, ZNF578, ITPRIP, DENND2D, DPF1, CATSPERB, SCARA3, HROB, VPS11, ALG1L2, NES,
ZMYM5, FUNDC2, CLGN, PXDNL, ANGEL1, ZFP69B, CPXM1, ARRB1, PARK7, STAT1, GDPD4, KMT2D, PTH2R, VGF, ZFP57, CBX7, BBIP1, TSNAXIP1, ELF1, PLPPR2, PPP2R2C, MTFR2, GLRX2, CKMT1B, AREL1,
FIGNL2, ZFYVE19, DUSP19, SIAE, GOLGA6L9, SLC12A4, FAM86B1, CADM2, KCNV2, CCDC192, NECAB3, XKR4, GRPEL2, PCMTD2, SLC2A3, ST3GAL4, ZNF862, LGR4, C7orf78, TMPRSS9, DBP, PKNOX2, PCSK4, MAGEE1, DPPA5,
ARTN, CHAD, COL16A1, RIPOR3, HNF4G, RFC5, KAT2A, CEBPA, XKR7, CCDC15, TAGLN3, METTL24, KCNT2, FAM20B, UTP25, INPP5E, SAMD10, SPTBN4, MYBPC1, GLYCTK, COL28A1, ANKRD24, SAMSN1, CMTM8, LRIG3,
PNISR, MEIOC, FIZ1, DUSP3, ITGA5, ELMO3, FXYD5, ARMC1, EPB41L4B, OLA1, TYW2, RTP1, KLRG1, OXTR, PRSS48, ENPP4, CASP2, ESCO1, PRRG4, LIN37, ZNF681, ZNF296, SLC6A3, EHBP1, TM6SF2,
TEX15, ARMC7, ZSCAN20, NUP54, CKMT2, ATP6V0E2, SEMA6C, ECEL1, LPCAT1, GALNT3, IL11RA, IL11, DPY19L2, ERVH48-1, EEF2K, SHOC1, PCNX3, TSPYL2, PHLDA2, PLBD2, ELOVL1, PDIA6, ABCB6, GPATCH1, PHAF1,
TNK1, VIT, MARCHF10, BCL2L10, GNGT1, ZNF182, ASB1, LYPD6, FICD, TTC6, TPCN2, RUFY1, FGF22, TNFSF13, CENPS, SPRYD4, INCA1, REXO1, OSBPL5, CHORDC1, NR1I2, REXO2, DCC, UMPS, TRIM34,
CABYR, LHX8, CDK14, MDGA2, SLC3A1, CUL2, CNKSR1, MOCS3, ZNF771, ARNT2, SLC10A1, LUZP2, CCSER1, P2RX5, SLC28A1, ITGB4, MGARP, GPATCH2, PER2, MASTL, PDE6B, SLC2A12, TPH2, USP47, TMOD2,
TMEM200A, TBKBP1, H1-3, STARD8, EOGT, MTDH, HSD17B6, TIPE1, DDAH1, PDE8B, LMNTD1, SEMA4B, FAM169A, CACNA1F, CYP4V2, H4C5, KTI12, PSD4, LRP3, IFT46, DLL1, TCF7L2, LAD1, EMILIN2, RGS14,
FAM178B, HIF1A, MTO1, NDUFAB1, LASP1, BRF1, ST3GAL5, PKNOX1, TCF24, DISP3, FRAT1, NOX4, BSCL2, WDR53, PTPN13, GSG1L, H2AC21, ZNF773, PITPNM1, PPIL6, MIA, SIRT7, ZNF816, PTK2B, ADAMTS14,
NOL3, NAP1L1, ZNF784, ITPRID2, MOB1A, WNT7A, PITPNM3, CCNE2, CD28, CCDC120, LHFPL1, MXD3, CCNT1, AIMP1, ZNF487, CABLES1, MTERF2, PRXL2C, WHRN, RASGRP1, ZFAND3, SLC12A7, SLC44A3, PITPNA, RNPEPL1,
SEL1L, SOAT2, HPCAL1, GALC, CDC5L, GRIK3, RHOT1, AK8, C3orf70, LIN7B, RAB26, HLA-DMA, FAM149B1, DCTN4, FAAP100, ADAM10, MAP1LC3B2, MGAT2, RGPD8, KIAA1549, DNA2, NCAM1, ACMSD, H2BC10, SLC26A6,
NDUFAF1, PKP4, SMIM41, ZNF672, RNF213, GSS, PDE4B, SNN, UBC, KBTBD6, STAP2, POLR3E, INSL6, UBALD2, SAP130, ANKRD31, TRPC3, SHOX2, NRP1, ZNF135, PHF1, CDKN1C, ACADVL, ABLIM3, ANO9,
SPACA9
